KCNK1
Homo sapiens, Enrichr library LINCS L1000 CRISPR KO Consensus Sigs

Set type: genes differentially expressed after knockdown, knockout, mutation or overexpression of the named gene
Resource: https://maayanlab.cloud/sigcom-lincs/#/Download

Up-regulated or higher (248):
SELENOP, SARAF, IFI6, ANXA10, GPM6B, VWF, ZNF586, AKAP12, ISG20, DDIT3, ELL2, KCTD12, TNFAIP3, LAGE3, MAGED2, MAGEA6, SLC30A1, RBMS1, NRN1, TMEM59, ADAT1, MMP10, RAB8B, ANO1, JAM3,
DNAJC12, CNIH4, CTTN, PTX3, NES, CLGN, MAL, PLAU, S100P, VAMP8, OAS2, RAB9A, PNO1, DENND2D, ARHGEF3, CHAC1, ZNF395, PNMA1, BST2, MAGEA12, ABCG2, ALDH1A2, CCL20, MGST3, IRF1,
MRPL49, SELE, NAT1, LGALS3BP, MOSPD1, PALLD, HACD3, WT1, PLP1, FABP5, C7, ATP6V1G1, RHOF, BEX3, HMOX1, TNFSF10, HOXD1, RBP1, RETREG3, IFIT5, ADAMTS1, TRIM38, BIRC2, TKTL1, GZMA,
BCAT1, CD53, SNX11, IER2, HOXB7, ARAP2, ADO, ERGIC2, VCAM1, DEPP1, RSAD2, SAMD9, MARCKS, GIMAP4, RPL36, HOXA1, XPNPEP1, KLHL9, GPR171, ASS1, MT1E, CXCL8, LAMC2, CTSC, CLEC2B,
SST, MDK, MT1M, MCUR1, CXCL5, KLHL7, LYPLA1, ARHGEF2, TMEM100, P4HA2, TAGLN2, MX1, BIRC3, RTP4, CHI3L2, CXCL13, CLC, TGDS, PRSS21, TM4SF4, CREM, BRCA1, HSPD1, PLAT, CSRP2,
GOLT1B, FEZ2, TNFRSF10B, MPHOSPH8, S100A7, BBX, IFI44L, HERC5, CLDN5, BTN3A2, CD59, YIPF6, SRPX, CAV1, RASSF2, DYNLT1, PI3, LRIF1, AQP1, CALML5, TMBIM1, PMAIP1, MAP1LC3B, NRBF2, ADPRM,
GPR137B, CASP10, BCL10, HOPX, F13A1, RNF167, SH3GLB1, MRPS16, CSRP1, MYCN, EVI2A, VAT1, SP110, AP2B1, TYRP1, VPS26A, FKBP1B, CDH19, LAMP3, MAGEA1, CDKN1A, ALDH1A3, PSMD10, DEFB1, MAGEA3,
HMBOX1, SPON2, AQP3, COL4A5, RNASE1, PRDX4, HNMT, RAB33A, PICALM, SMC1A, GAPDH, ATF3, HILPDA, LY96, CCR7, IFIT3, TSC22D1, IL6ST, SPINK1, RTCA, FABP4, ST6GALNAC2, DEFA4, RHOB, CHST15,
PIK3CD, ABCA8, SAT1, IFI44, MAN1C1, DRC9, FADD, ZDHHC6, MYLK, BCL2A1, SNAI2, GUK1, MT1X, PBK, A2M, HSPA1A, MAP4K4, IFIT1, TMEM140, RPS26, PCM1, FRZB, MMD, IL13RA2, MXI1,
HPRT1, IFI27, UPP1, GIMAP5, IL7R, IL1A, ISG15, MX2, GTF2B, CARMIL1, JPT1, LAPTM4B, NELL2, MT1G, CASP7, NGRN, HSP90AA1, MT1F, CD52, RAB6A, SP140L, PPBP, TUBB2A

Down-regulated or lower (246):
NPEPL1, NME4, PFKL, IMPA2, ALOX5, FHOD3, TCF4, RTN3, CKB, BASP1, CBX5, SCGB2A1, SIRT3, IPO13, DHCR24, MSRB2, CST4, SCPEP1, WEE1, HLA-DQB1, HPN, CYP26A1, HLA-DQA1, VCAN, SHOX2,
EXPH5, PTP4A3, FADS1, CHST2, TLE2, DDX3Y, CDH2, COL10A1, GRK2, AZGP1, EXT1, PNN, HOOK2, FGG, CACNA1D, PRODH, NEBL, MTCL1, SCAP, AKR1C3, TKT, RUBCNL, P3H2, THOC6, DMD,
CST1, PYGB, TPSB2, PROM1, PAFAH1B3, KIAA0930, BAMBI, STAU2, PUF60, SFRP4, ABCB6, GRIA2, ID2, FILIP1L, RCAN2, TBC1D16, CYBB, SYNE2, OPN3, CTSZ, MYL6B, EPS8L2, RBPMS, LYN, KRT15,
SPRY2, ACADVL, COL9A2, MAP3K5, CCND2, SERPINA1, DPYSL3, KDM5D, TRIP6, CXCL9, PTPN13, PPIB, HNRNPA1, ATP2A2, PDE4DIP, TYMS, PTGER2, NOVA1, SLC37A4, NPTXR, ICMT, SPARC, PTPRM, NPTX2, CHP1,
TNFRSF11B, LDOC1, LGALS1, AUTS2, XYLT1, HS2ST1, ACKR3, MYO6, LGR4, PLCB4, MMP9, TARDBP, TLN2, LGR5, ETS2, LRBA, TCEA2, CELSR1, S100A4, CCDC92, SYBU, TMEM158, APLP2, ID1, FASN,
PGD, AMT, SYNGR3, SULF1, PCBP2, MPZL2, SERPINA6, RTN1, ACSL1, CBS, ALDH3A1, AKR1C1, IFRD2, EIF4G3, MDFIC, TMT1A, LSS, ASPN, SLC25A1, TGFB1, GRAMD4, PPL, TF, EIF1AY, CNOT3,
USP7, FGFR3, AGT, USP22, CAMK2B, CLTB, MAP7, RFC5, GSTA1, TNNT1, MLST8, TARBP1, GLUL, CLIP3, POLR2L, CXCR4, RUFY3, SRGAP3, TENM1, AKR1C2, NFKBIE, PDLIM5, SPAG7, RIPK4, FCER1A,
EPHB2, CCL2, CTNND1, ALDH1A1, COL18A1, GAMT, REV3L, CBX6, FAP, KIF1A, PCCA, ALDH2, FMO3, LMNB2, SLC26A2, SERPINF1, RRAS2, UGDH, RNH1, ALDH3A2, CALR, SDC2, LOX, PLOD2, MFAP5,
DUSP1, CPE, CST3, NISCH, DLK1, ERBB4, COBLL1, CASP2, CTIF, DNMT1, ID4, HNRNPL, TNC, FOCAD, GBE1, MTA1, HNRNPA3, HTRA1, PKN1, TOP2A, ABAT, ENTPD6, GAS1, NNMT, YBX3,
PHYH, ASRGL1, KANK1, ADCY1, SPOCK1, UBE2S, AGAP1, PRKDC, LIMCH1, CUX1, SCRIB, SATB2, TNFAIP6, PLXNB1, CD200, CLIC3, PLPP2, PCP4, COMP, PHACTR2, TPSAB1
